Organism: Mus musculus (genes given as human orthologs)
Source: ChEA3 benchmark signatures
Content: genes that go up after a single transcription factor is knocked out, knocked down or overexpressed (GEO study)

Genes (289):
ACAT1, ACTG1, ACTR3, ADD3, ADH1A, ADSS2, ALCAM, AMD1, ANAPC5, ANXA4, APLP2, APP, ARF6, ARL6IP1, ASAH1, ATP11A, ATP1A1, ATP1B1, ATP5F1A, ATP5F1B, ATP8A1, BZW1, C1QBP, C3, C4B,
CALCRL, CANX, CAPZA2, CAPZB, CAT, CAV2, CAVIN2, CCNI, CCT2, CCT5, CCT6A, CD14, CD24, CD36, CD44, CD9, CDC42, CDC50B, CGGBP1, CLDN18, CLIC4, CLINT1, CLPTM1L, CLU, CNBP,
COL4A1, COPZ1, CSDE1, CSRP1, CTNNB1, CTSH, CYC1, CYP2S1, DAG1, DCN, DDX3X, DHX15, DSTN, DUSP1, DUSP6, EEF1A1, EEF1G, EEF2, EFEMP1, EIF3A, EIF3C, EIF3D, EIF3K, EIF4A1, EIF4A2,
EIF4B, EIF5, EIF5A, EMB, EMP2, EP300, ERRFI1, EXPH5, FASN, FAT1, FBXL5, FERMT2, FHL1, FMO2, FNDC3B, FOXF1, G3BP2, GCLC, GDE1, GDI2, GHITM, GLUD1, GPS1, GPX4, GUCY1A1,
GUCY1B1, H2AZ1, H3-3A, H3-3B, HACD3, HADH, HDAC1, HMGB1, HNRNPA0, HNRNPAB, HNRNPF, HNRNPH2, HNRNPU, HSD17B4, HSP90AA1, HSP90AB1, HSP90B1, HSPD1, IDH1, IER2, IFNGR1, IGLC2, IL5, IMPDH2, IQGAP1,
ITGA6, ITGA8, ITGB1, ITIH4, ITPR1, ITPRIPL2, JAK1, JCHAIN, KIF5B, KRT19, LAMP2, LAP3, LAPTM4A, LBR, LDHA, LRRK2, LYVE1, M6PR, MACF1, MAL2, MBNL1, MBNL2, MOB1A, MORF4L2, MRFAP1,
MSN, MTM1, MTPN, MYC, NACA, NARS1, NAXD, NCKAP1, NEDD4, NFKB1, NOP10, NPC2, NPM1, OAT, OGA, OGN, OSBP, P4HB, PABPC1, PABPC4, PAICS, PALM2AKAP2, PCBP2, PCMTD2, PCNA,
PDHA1, PDIA3, PECAM1, PGK1, PGRMC1, PI4K2B, PPA1, PPIC, PPP4C, PRKAR1A, PRNP, PSAP, PSMD8, PTMA, PTPRB, PTPRF, PUM1, QRICH1, RAB18, RAB7A, RAC1, RACK1, RAD21, RAN, RANBP9,
RAP1B, RBBP7, RBM7, RFK, RHEB, RHOA, RHOJ, RPL10A, RPL12, RPL15, RPL18, RPL19, RPL22, RPL22L1, RPL3, RPL32, RPL34, RPL36, RPL4, RPL6, RPL7, RPL7A, RPN1, RPN2, RPS10,
RPS12, RPS2, RPS8, RTKN2, SCARB2, SDC1, SDCBP, SELENBP1, SELENOP, SEMA3C, SERINC1, SERP1, SF3B1, SGK1, SH3BGRL, SLC25A3, SLC29A1, SMAD4, SMIM15, SMURF2, SNRPD2, SNX7, SP3, SPCS2, SPOP,
SQSTM1, SRSF1, SRSF5, SRSF6, STAG2, STT3B, SUCLG2, TACC2, TAPBP, TCP1, TIMP3, TJP1, TMBIM6, TMED2, TNS1, TPM3, TRAPPC8, TSC22D3, TSPAN13, TSPAN2, TUBA1B, TXNIP, UBC, UBE2D3, UBL3,
UQCRC2, USO1, USP10, VAPA, VCP, VDAC1, VIM, VWA5A, WWTR1, XPO1, YBX3, YWHAQ, ZC3H14, ZFP36L1

Experiment: MYC OE MOUSE GSE10954 CREEDSID GENE 184 UP
